Organism: Homo sapiens
Source: Harmonizome dataset LINCS L1000 CMAP CRISPR Knockout Consensus Signatures
Set type: gene perturbation
Association: gene-gene associations by differential expression of gene A following perturbation of gene B
Measurement: gene expression by L1000 assay

Increased expression (249):
CA2, ADIRF, COXFA4L2, STC2, RNASE1, SPINT2, CSTA, CA12, P3H2, SULT1C2, GSTP1, OLFML2A, TFF1, EZR, CST3, F13A1, FXYD2, AOC1, LYZ, NDRG1, CD93, TMEM176B, BIK, GJA1, BASP1,
CRIP1, VWF, INSR, XIC, IRS2, C2CD5, TSPO, R3HDM2, COL4A2, COG7, EPS8, FLT1, SRC, RAPGEF5, HOXC6, SNRPB, NEFH, ZNF91, RNPS1, PTPRE, YWHAH, TFF3, GPRC5A, ESM1, RELB,
SOX9, TUFT1, CTNNAL1, DNAJA3, MAP4K4, CTSH, GALNT6, CDH5, TGM2, COL4A1, HDAC1, IMPA2, ENG, UNC13B, CIT, HACD3, LSM5, TAGLN2, MET, TPSAB1, KLF7, PLXDC1, RAI14, PLXND1, PTK2,
RASSF2, KRT17, ADGRF5, TMEM176A, RGCC, SPATA20, THBD, TNFAIP2, RGS13, LAMP3, CARD10, CAV2, NSFL1C, H1-0, NNMT, TFF2, MAFB, HSPB8, GAL, IGFBP4, MLPH, DRAM1, LMO2, BMP2, ALCAM,
GALNT12, PXDN, TRIB3, CPT1A, KRT14, TCF7, RUFY3, HERPUD1, IRF8, CYB5A, APLP2, DNAJB6, JUNB, EHD4, ITGA5, UCHL1, TCTA, HMGCS2, MYOF, ENPP2, STAT6, COL6A3, FLNB, DCHS1, TMCC1,
ABLIM1, KCNK3, LAT2, NCOR2, MAN2A1, BLTP2, TRIB2, JUP, PIN1, BCL3, DDX21, BEX1, PMM2, RFC5, MAST4, MMP1, SLC17A3, REL, PLVAP, QSOX1, KAZN, NOP56, PRPF4, TNFSF10, ICAM2,
ABCC3, TBC1D9, COX7A1, CNTN1, HGSNAT, CLTB, CTSE, RHOB, LONP1, ABHD3, MYH9, MRPS28, TACSTD2, YWHAB, HOXB7, DHRS2, CTBP2, ADAMTS5, ADCY9, VCAM1, TSC22D2, CCP110, ATP8B1, TNFAIP6, BCAT2,
SCGN, PHKA2, GOLM1, ITGA3, TIMELESS, SYT17, RIN2, SPINT1, GLUD1, CAPG, MGLL, ZNF160, STK39, CYP2B6, BCAS1, PGF, CCL17, SLC12A8, ATF4, KRT16, ATP5MC2, KDR, IL1RN, SPINK2, CDKN2A,
FN1, SLC38A1, EEIG1, PLEK2, PCDH17, MYRF, VCL, MSLN, VEGFA, MCF2L, HEATR1, SLC22A5, TBL1X, TAOK3, FBXW12, TRAPPC3, TUFM, HNRNPA0, ALOX5AP, PDLIM4, TMBIM6, PLBD1, HPCAL1, DPYSL2, RPS17,
DEPP1, KLK11, TYMP, LOC283683, KLF4, CD14, HERC2, RGS16, HMG20B, SIGLEC15, CHI3L2, CPM, ARL6IP1, EFNB2, GARS1, COL1A1, SERPINB2, CDR2L, TNFAIP1, PHB2, ATP6AP2, CENPE, SKAP2, GPX4

Decreased expression (249):
RPS4Y1, ADH1B, MAGEA3, GNAS, KDM5D, EIF1AY, GAS1, ACTG2, SFRP1, DIPK1A, VDAC1, FABP1, DES, OLFM4, MAGEA12, SORBS1, GZMB, COL4A5, GGH, ROBO1, BCHE, SEMA3C, SRPX, KRCC1, CRISP3,
TXNDC9, LCN2, GOLGA8A, IFITM1, GREM1, BAG2, S100A8, CXADR, MOXD1, PBX1, MEIS1, LTF, PLN, VTCN1, DDX3Y, LRRC17, WT1, ANKS1B, GPM6B, PTPRZ1, CNN1, SERPINB8, DCUN1D4, LYPD1, ADD3,
CD59, XPO7, ALB, OXTR, F3, FBXO21, FZD7, SSR1, CXCL11, ID4, L1TD1, TXNIP, USP9Y, EDN3, PLAAT4, TPM2, CDKN1B, NSDHL, CXCL12, MYH10, SELENBP1, DCN, PERP, CLU, PDZRN3,
ABCB1, GPR171, PCK1, MEIS2, TENT5C, FOXG1, CLIC5, LIPT1, GCH1, ARID4A, DMD, MSRB2, ARL6IP5, RBM34, SATB2, MNAT1, CD320, NAMPT, WIPI1, KYNU, S100A9, FZD3, SPON1, CCND2, LPIN1,
ATXN1, LINC00623, TMEM47, APOH, E2F2, AOX1, JAM2, WDR26, LTBP1, GAMT, UGP2, GPR161, CTSC, EHF, QPRT, COL4A6, TFDP1, SYNM, BMPR1A, SLC26A2, BPHL, IKBKE, PDLIM3, REV3L, TAC1,
DMTF1, SPTSSA, ATP2A2, FKBP11, CEACAM7, TNFRSF17, FAM3C, SLC15A2, OXCT1, CD96, ALDH1A3, CCL5, FHL1, FNDC3B, FNDC3A, RTN2, NR2F1, APOD, CYTL1, PCP4, CD48, STON1, SOHLH2, PDGFRA, ALDH7A1,
DPEP1, TGFBR3, APOB, GNAL, MOB4, ESR1, IL27RA, PTGIS, SLC1A1, ECPAS, TMEM50B, ATP1A2, STK10, CHRDL1, TRIM14, ASPN, MYH11, KLRB1, IFITM3, CETN2, IRF4, PLA2G2A, DEFA5, PADI2, TTTY15,
IGFBP2, CCL20, SRI, IL13RA2, TMEM255A, ARPP19, CETN3, ANOS1, TCFL5, INTS6, YPEL5, CD8A, TUSC3, CXCL14, CLC, ZIC1, SEMA3A, APOBEC3G, AKAP12, DCXR, IL2RB, TRPS1, CYP39A1, KAT2B, PSMC2,
IARS2, CELF2, SCD5, PIP5K1B, MUC16, RGS2, IL2RG, PRRX1, RNF43, MAGEA1, PSMD6, ATP10B, SGCE, IFNG, AK4, PKIG, CLCA1, SDC3, ANO3, PDIA6, PROM1, KLHL23, SOX11, TMEM231, PHLDA1,
BARD1, FAM30A, PRF1, HACD1, POLR2D, SMPX, RAB11FIP2, VBP1, HMGB3, SNCA, GPR37, VPS54, FGF13, TAF9B, USP6NL, HBD, ADGRG2, ITK, CFI, SYNC, BBOX1, C1QTNF3, RARRES1, NVL

Gene list: FYB1
FYN binding protein 1 (NCBI Entrez Gene Database, 2533)
Link: https://ncbi.nlm.nih.gov/gene/2533
